Ctcf-Null Day 14 Telencephalon GSE105070 1
Mus musculus, Enrichr library RNAseq Automatic GEO Signatures Mouse

Study: GSE105070
Set type: genes differentially expressed between conditions of a GEO RNA-seq study

Up-regulated or higher (250):
Gm10476, Grem2, Inf2, Pitx2, Atp5l-ps1, Ndrg1, Ass1, Slc26a8, Spink13, Pgap6, Ppp1r3d, Runx1t1, Tbc1d4, Tifa, Gm10644, Pcdhgc3, Lmx1b, Cybrd1, Tmc3, Vwa8, Scube1, Gm37493, Agrp, T, Hoxa9,
Hrh2, Hapln3, Chdh, Pamr1, Potefam3b, Gm7352, Gm18775, Lao1, Ntf3, Rpl21-ps15, Lancl3, Nr0b2, Egfl6, Prkd1, Adhfe1, Ctsj, Dazl, Cblc, C330018D20Rik, E2f3, Cmpk2, Aire, Pcdhac2, Ddit4l, Nmbr,
Atp2b3, Rufy4, Zcwpw2, 1700010I14Rik, Pagr1a, Prcd, Itgae, Ripk4, Coch, Ifi211, Tnni3, Pkib, Pde1c, Grn, Pgr, Lrrc23, Col12a1, Mnd1, Pdk4, Nrip3, Sc5d, 4930558K02Rik, Stard5, Pip5kl1, Kctd6,
AC164084.1, Mlnr-ps, Acbd7, Cyp2j6, Creb3l2, Ccdc110, Dntt, Gnal, Pramel43, Aass, TMEM28, Setd3, Spr-ps1, Ldaf1, Rnf144b, BB287469, Fbxo47, Ca7, Vmn2r37, Esrrb, Pcp4, Pax5, Adk, Wwox, Dnaaf3,
Echdc1, Rab38, Sh3bgr, Ppp1r17, Dtwd2, Gm8305, Eef2kmt, Dmc1, Chrdl1, Etnk2, Rnf128, Dhrs2, Ttc7, Vmn1r95, Tmem229a, Lynx1, Gm28438, Ccdc69, Per2, Mettl25, Vmn2r-ps15, Atp8b5, Slc33a2, Cacna2d3, Uimc1,
Svip, Polg, Elac1, Dbil5, Slc14a2, Rbm11, Nrsn1, Bmper, Rhbg, Gm16027, Ccdc80, Diaph1, Parp3, Stc2, Klf9, Pnpla3, Aldh7a1, Chodl, Gm12791, Gm10175, Nebl, Optn, Gpr151, Pipox, Cimip2b,
Ucma, Pilra, Gm6736, Plppr5, Nfatc1, Gm21152, Fbln2, Inka2, Pde6c, Pdlim1, Camk1g, Selenbp1, Spata18, Dpf3, Ssty2, Cyp11a1, H2-M3, Fxyd2, Gpr158, Pvalb, Rnf144a, Slc25a18, Prr32, Cbln1, Cdhr1,
Itga5, Rasa1, Rnf213, CR936839.1, Chrna3, Mndal, Ugt8a, Bcat1, 4930465K10Rik, Aldh1l1, Ramp3, Oat, Sall4, Cox6b2, Acan, Ca14, Fbxo15, Luzp2, Cfap299, Sln, Fgd6, Scn3b, Otud1, Slc14a1, Nudt5,
Plxnc1, Fgf3, Calca, Pdyn, Pmaip1, Trim30a, Usp25, Llph-ps2, Stag1, Thrsp, Pls1, Lacc1, Cyp2j9, Vcf2, Gpc3, Tlcd4, Drd5, Gm9097, Ca8, Ifit1bl1, Prss57, Zcwpw1, Trim36, Fam90a1b, Rin2,
Eda2r, Rundc1, Peg10, Nabp1, Tmx4, Fdxacb1, Fbl-ps2, Gpr176, Akr1b1, Gsto2, Qrfpr, Snta1, Vmn1r104, Slc9a2, G2e3, Rorc, Asb4, Nudt15, BC035947, Hspa2, Fgf4, Adcyap1r1, Atf7ip2, Hook1, Castor2

Down-regulated or lower (250):
Fgfr3, Nr2c1, Acta1, Vstm2a, Pcdha7, Pcdha5, Traf6, Gstm6, Zfp54, Ndrg2, Fabp7, Ephb1, Cd151, Pcdhb2, Ctcf, Fam199x, Plpp5, Pcdhb6, Rrm2, Bola3, Mettl21c, Mus81, Tfap2d, Mrpl23, Pcdhga7,
Gm3468, Cbfa2t3, Cc2d2a, Gpr17, Pcdhb14, Gm8783, Pcdhb21, Pth2r, Gm8113, Glp1r, Kcnb1, Snx19, Zfp398, Rpl36a, Pcdhb16, Rimbp3, Lrrc75a, Mrps2, Adamts18, Sirt5, Zfp993, Pcdhb8, Rffl, Pcdha2, Rplp0,
Pcdha11, Cilk1, Shcbp1, Id2, Mgst3, Zfp783, Pcdhga6, Gfm1, Tubb2b, Sorcs2, Zfp184, Lhx6, Ca15, Htr1a, Sla, Fam171a2, Bmp1, Mc4r, Pcdhb4, Pcdhga11, Trex1, Gucy1b2, Osbpl7, Smco4, Rps3a2,
Egfem1, Gm13370, Tubb2a, Dph7, Abhd14b, Baz1a, Pcdhb11, Slc17a6, Tab1, Rnasel, Pcdhgb2, Pcdha4, Dio3, Sst, Cntnap3, Pomk, Pgghg, Tekt2, Prss36, Dpy19l1, Pcdhb17, Rgs6, Lrrtm4, Zfp764, Neurod1,
Pdzrn3, Ocrl, Prss41, Pcdhb12, Cap2, H3f3a, Dennd4b, Pcdhga2, Znf41-ps, Flrt3, Gpr88, Krtcap2, Vps36, Pcdhgb1, Pcdhb5, Pcdhgb8, Pkn3, Add2, Pcdha12, Def8, Zfp991, Tmem14a, Or4x18, Gbx1, Gm7666,
Fxn, Gm29534, Gm3500, Hs1bp3, Tlcd5, Pcdhb15, Pcdhb10, Gcg, Kcnn2, Slc48a1, Gm12960, Hmgb2, Insyn2b, Rufy2, Ttc5, Mmp17, Inpp5e, Bmpr1b, Nrp1, Mthfd2, Alg5, S100a1, Pcdhga1, Rhbdl3, Mrpl23-ps1,
Zbtb39, Cyp26b1, Rasgef1c, Neto1, Gad2, Ube3d, Pcdhb3, Sstr2, Btg2, Trpv2, Bcl11b, Npy2r, Tmem44, Cacng3, Dhrs4, Pcdhb9, Cav1, Crabp1, Tex261, Akr1c13, Ptx3, Pcdhb18, Det1, Mtres1, Srrm3,
Avpr1a, Rxrg, Mllt11, Wdr41, Tac1, Nxph2, Ccdc177, Kctd4, Adra2c, Ackr3, Tmpo, Gm10240, Mdp1, Nsmce4a, Pcdhb20, Thap12, Rab12, Nudt17, Dgkg, Pcdha3, Lrrtm3, Rcc2, Nat8f4, B3glct, Plac9,
Pxylp1, Drd1, Pcdhb7, Got2, Npy, 1110032F04Rik, Uckl1, Ciz1, Rfc3, Pcdhga3, Dusp12, 2810047C21Rik1, Pcdhb19, Ajm1, Rpl36, Ndufb7, Ankrd46, Adck5, Capn2, Inhba, Slc25a5, Calhm5, Apobr, Gm15801, Rpp14,
Cacna1i, Hmgn2-ps1, Rbm24, Lpar1, Neurod4, Tuba4a, Elavl4, Gipr, Epdr1, Glipr2, Saal1, Xylb, Prr13, Pcdha9, Tstd3, Dennd6b, Wnt7a, B430218F22Rik, Akr1c19, Mmd2, Kcns2, Plpp2, Nhlh1, Rabggta, Bak1
